# Goserelin (acetate)_RPMI-7951

Organism: Homo sapiens
Source: Harmonizome dataset Tahoe Therapeutics Tahoe 100M Perturbation Atlas
Set type: drug perturbation
Association: gene-drug perturbation associations by differential expression of gene following drug perturbation
Measurement: gene expression by RNA-seq

Goserelin (acetate) perturbation in RPMI-7951 cell line (Tahoe Therapeutics)

Increased expression (100):
AKAP12, IGFBP3, DCBLD2, SMAD3, HIVEP2, MYH9, VEGFA, WWTR1, CD44, NRIP1, PPP1R15A, SVIL, HNRNPA2B1, OGT, ANGPTL4, B2M, ZBTB38, HDAC9, PALM2AKAP2, FAT1, TOP1, HPCAL1, COL5A1, RPS6, IFI6,
SERPINE1, MSN, CTNNB1, MAP4K4, GOLGB1, ETS1, BHLHE40, RPS3, RUNX1, HIVEP3, RPS12, FLNB, IFI44L, TGM2, APLP2, STC1, HSPA8, SPTBN1, COL5A3, LHFPL2, TMF1, PDLIM5, ASPH, DSCAM, NAV2,
NFATC2, MT2A, EIF4G2, CORO1C, SEPTIN9, SETBP1, PLAT, TAF1, MED13L, RPS17, VMP1, LRMDA, SFTPA2, PMEPA1, PDIA6, PHC2, TRIP12, FHIT, ITGA5, OAS3, SMYD3, PCBP3, SFPQ, RPL23, ERRFI1,
ATP2B4, PITPNC1, KTN1, PRRC2C, ZSWIM6, ATP2B1, BRD2, DNAJC5, ZC3H11A, H1-0, TIMP1, AFDN, FRMD4A, AGPAT5, SRRM2, HMGA2, HSP90AB1, EIF3A, GIGYF2, RPS8, TRIO, DHRS3, BCAR3, NFE2L1, PSME4

Decreased expression (100):
- FN1 (fibronectin 1)
- VIM (vimentin)
- COL1A1 (collagen type I alpha 1 chain)
- COL1A2 (collagen type I alpha 2 chain)
- HSP90B1 (heat shock protein 90 beta family member 1)
- NDRG1 (N-myc downstream regulated 1)
- PSD3 (pleckstrin and Sec7 domain containing 3)
- CDH13 (cadherin 13)
- HSPA5 (heat shock protein family A (Hsp70) member 5)
- CXCL8 (C-X-C motif chemokine ligand 8)
- TPM4 (tropomyosin 4)
- MMP12 (matrix metallopeptidase 12)
- PGK1 (phosphoglycerate kinase 1)
- ZEB1 (zinc finger E-box binding homeobox 1)
- TPM1 (tropomyosin 1)
- PDE4D (phosphodiesterase 4D)
- PKM (pyruvate kinase M1/2)
- ERO1A (endoplasmic reticulum oxidoreductase 1 alpha)
- IER3 (immediate early response 3)
- PDIA3 (protein disulfide isomerase family A member 3)
- GNAS (GNAS complex locus)
- EML5 (EMAP like 5)
- COL6A2 (collagen type VI alpha 2 chain)
- P4HA2 (prolyl 4-hydroxylase subunit alpha 2)
- RBPJ (recombination signal binding protein for immunoglobulin kappa J region)
- ARL4C (ARF like GTPase 4C)
- F3 (coagulation factor III, tissue factor)
- CALU (calumenin)
- TMSB10 (thymosin beta 10)
- VCAN (versican)
- GFPT1 (glutamine--fructose-6-phosphate transaminase 1)
- NRP1 (neuropilin 1)
- DLG1 (discs large MAGUK scaffold protein 1)
- TFPI2 (tissue factor pathway inhibitor 2)
- ZMYND8 (zinc finger MYND-type containing 8)
- ZBTB20 (zinc finger and BTB domain containing 20)
- CEMIP (cell migration inducing hyaluronidase 1)
- POTEF (POTE ankyrin domain family member F)
- SEMA5A (semaphorin 5A)
- TNS3 (tensin 3)
- PFKFB4 (6-phosphofructo-2-kinase/fructose-2,6-biphosphatase 4)
- FTH1 (ferritin heavy chain 1)
- HM13 (histocompatibility minor 13)
- ITGA1 (integrin subunit alpha 1)
- FTL (ferritin light chain)
- PAG1 (phosphoprotein membrane anchor with glycosphingolipid microdomains 1)
- CA12 (carbonic anhydrase 12)
- CD109 (CD109 molecule)
- VDAC1 (voltage dependent anion channel 1)
- ADAMTS6 (ADAM metallopeptidase with thrombospondin type 1 motif 6)
- LMAN1 (lectin, mannose binding 1)
- SLC25A36 (solute carrier family 25 member 36)
- HLA-C (major histocompatibility complex, class I, C)
- SOD2 (superoxide dismutase 2)
- TNNC1 (troponin C1, slow skeletal and cardiac type)
- SEC31A (SEC31 homolog A, COPII component)
- HLA-B (major histocompatibility complex, class I, B)
- SERPINE2 (serpin family E member 2)
- ZNF292 (zinc finger protein 292)
- RBMS3 (RNA binding motif single stranded interacting protein 3)
- LPAR1 (lysophosphatidic acid receptor 1)
- ITGA11 (integrin subunit alpha 11)
- COL5A2 (collagen type V alpha 2 chain)
- ITGB1 (integrin subunit beta 1)
- THBS1 (thrombospondin 1)
- NREP (neuronal regeneration related protein)
- RAB7A (RAB7A, member RAS oncogene family)
- SLC24A3 (solute carrier family 24 member 3)
- S100A6 (S100 calcium binding protein A6)
- TENT5A (terminal nucleotidyltransferase 5A)
- P4HB (prolyl 4-hydroxylase subunit beta)
- BCAT1 (branched chain amino acid transaminase 1)
- PAPSS2 (3'-phosphoadenosine 5'-phosphosulfate synthase 2)
- RND3 (Rho family GTPase 3)
- SLIT2 (slit guidance ligand 2)
- SPARC (secreted protein acidic and cysteine rich)
- RFX8 (regulatory factor X8)
- COL6A1 (collagen type VI alpha 1 chain)
- IL1B (interleukin 1 beta)
- KDELR2 (KDEL endoplasmic reticulum protein retention receptor 2)
- FBN1 (fibrillin 1)
- PTGFR (prostaglandin F receptor)
- PHLDA1 (pleckstrin homology like domain family A member 1)
- PXDN (peroxidasin)
- RRBP1 (ribosome binding protein 1)
- RPLP1 (ribosomal protein lateral stalk subunit P1)
- SEC24D (SEC24 homolog D, COPII component)
- TMOD3 (tropomodulin 3)
- ROBO1 (roundabout guidance receptor 1)
- MON2 (MON2 regulator of endosome-to-Golgi trafficking)
- INHBA (inhibin subunit beta A)
- PLEKHA5 (pleckstrin homology domain containing A5)
- GAPDH (glyceraldehyde-3-phosphate dehydrogenase)
- ZC3HAV1 (zinc finger CCCH-type containing, antiviral 1)
- PDPK1 (3-phosphoinositide dependent protein kinase 1)
- TIMP3 (TIMP metallopeptidase inhibitor 3)
- ADAM12 (ADAM metallopeptidase domain 12)
- HECW2 (HECT, C2 and WW domain containing E3 ubiquitin protein ligase 2)
- COLEC10 (collectin subfamily member 10)
- KCNMB3 (potassium calcium-activated channel subfamily M regulatory beta subunit 3)
